Organism: Mus musculus
Source: BioGRID ORCS
Library: CRISPRa (Metzakopian, 2019) (CRISPRa, activation, SAM (NLS-dCas9-VP64/MS2-p65-HSF1))
Format: Pool, phenotype screen
Genes scored: 142
Study: Yang J (2019), PMID 30905739

Hits (142):
- Klf2 (Kruppel-like transcription factor 2 (lung)): Read counts 2.17e+06
- Esd (esterase D/formylglutathione hydrolase): Read counts 1.88e+06
- Supv3l1 (suppressor of var1, 3-like 1 (S. cerevisiae)): Read counts 7.35e+05
- Vmn2r89 (vomeronasal 2, receptor 89): Read counts 5.83e+05
- Crh (corticotropin releasing hormone): Read counts 5.56e+05
- Has1 (hyaluronan synthase 1): Read counts 5.34e+05
- Atf1 (activating transcription factor 1): Read counts 5.08e+05
- Or5b112 (olfactory receptor family 5 subfamily B member 112): Read counts 4.16e+05
- Itgb1bp2 (integrin beta 1 binding protein 2): Read counts 3.52e+05
- Or8g34 (olfactory receptor family 8 subfamily G member 34): Read counts 2.88e+05
- Nr5a2 (nuclear receptor subfamily 5, group A, member 2): Read counts 2.67e+05
- Mtmr11 (myotubularin related protein 11): Read counts 2.43e+05
- Trpv1 (transient receptor potential cation channel, subfamily V, member 1): Read counts 1.96e+05
- Wnt9b (WNT family member 9B): Read counts 1.86e+05
- Entrep1 (endosomal transmembrane epsin interactor 1): Read counts 1.85e+05
- Map4k4 (mitogen-activated protein kinase kinase kinase kinase 4): Read counts 1.83e+05
- Sall1 (spalt like transcription factor 1): Read counts 1.83e+05
- Ccnq (cyclin Q): Read counts 1.75e+05
- Phlda1 (pleckstrin homology like domain, family A, member 1): Read counts 1.66e+05
- Umodl1 (uromodulin-like 1): Read counts 1.48e+05
- Septin3 (septin 3): Read counts 1.19e+05
- Sgo2b (shugoshin 2B): Read counts 1.01e+05
- Sh3glb2 (SH3-domain GRB2-like endophilin B2): Read counts 1.01e+05
- Cwh43 (cell wall biogenesis 43 C-terminal homolog): Read counts 9.65e+04
- Setd7 (SET domain containing (lysine methyltransferase) 7): Read counts 9.38e+04
- Aoc1l1 (amine oxidase copper containing 1-like 1): Read counts 8.81e+04
- Dnajc19 (DnaJ heat shock protein family (Hsp40) member C19): Read counts 8.76e+04
- Or11g25 (olfactory receptor family 11 subfamily G member 25): Read counts 8.62e+04
- Senp7 (SUMO1/sentrin specific peptidase 7): Read counts 8.23e+04
- Galnt6 (polypeptide N-acetylgalactosaminyltransferase 6): Read counts 7.75e+04
- Lgalsl (galectin like): Read counts 7.32e+04
- Nanog (Nanog homeobox): Read counts 6.63e+04
- Fmo1 (flavin containing monooxygenase 1): Read counts 6.39e+04
- Gm9925 (predicted gene 9925): Read counts 6.37e+04
- Ing2 (inhibitor of growth family, member 2): Read counts 6.1e+04
- Ctu2 (cytosolic thiouridylase subunit 2): Read counts 6.08e+04
- Nme7 (NME/NM23 family member 7): Read counts 5.88e+04
- Ankrd23 (ankyrin repeat domain 23): Read counts 5.77e+04
- Stub1 (STIP1 homology and U-Box containing protein 1): Read counts 5.73e+04
- Or4c109 (olfactory receptor family 4 subfamily C member 109): Read counts 5.47e+04
- Pitpnm3 (PITPNM family member 3): Read counts 5.46e+04
- Pou5f1 (POU domain, class 5, transcription factor 1): Read counts 5.27e+04
- Pikfyve (phosphoinositide kinase, FYVE type zinc finger containing): Read counts 5.19e+04
- Idh1 (isocitrate dehydrogenase 1 (NADP+), soluble): Read counts 5.19e+04
- Klhl18 (kelch-like 18): Read counts 5.09e+04
- Kif9 (kinesin family member 9): Read counts 5.09e+04
- Rdm1 (RAD52 motif 1): Read counts 4.8e+04
- Mrps27 (mitochondrial ribosomal protein S27): Read counts 4.8e+04
- Ccdc136 (coiled-coil domain containing 136): Read counts 4.76e+04
- Camta1 (calmodulin binding transcription activator 1): Read counts 4.49e+04
- Atp8a2 (ATPase, aminophospholipid transporter-like, class I, type 8A, member 2): Read counts 4.42e+04
- Zfp300 (zinc finger protein 300): Read counts 4.4e+04
- Wfikkn1 (WAP, FS, Ig, KU, and NTR-containing protein 1): Read counts 4.39e+04
- Prr3 (proline-rich polypeptide 3): Read counts 4.34e+04
- Adsl (adenylosuccinate lyase): Read counts 4.32e+04
- Atp5mj (ATP synthase membrane subunit j): Read counts 4.25e+04
- Phf3 (PHD finger protein 3): Read counts 4.16e+04
- Acp6 (acid phosphatase 6, lysophosphatidic): Read counts 4.11e+04
- Nrl (neural retina leucine zipper gene): Read counts 3.96e+04
- Apoo-ps (apolipoprotein O, pseudogene): Read counts 3.74e+04
- Atp1b4 (ATPase Na+/K+ transporting, beta 4 polypeptide): Read counts 3.67e+04
- Grm6 (glutamate receptor, metabotropic 6): Read counts 3.6e+04
- Commd5 (COMM domain containing 5): Read counts 3.59e+04
- Galnt7 (polypeptide N-acetylgalactosaminyltransferase 7): Read counts 3.49e+04
- Spdye4a (speedy/RINGO cell cycle regulator family, member E4A): Read counts 3.27e+04
- Zfand1 (zinc finger, AN1-type domain 1): Read counts 3.21e+04
- Mrm1 (mitochondrial rRNA methyltransferase 1): Read counts 3.2e+04
- Idnk (IDNK gluconokinase): Read counts 3.13e+04
- Fuca1 (fucosidase, alpha-L- 1, tissue): Read counts 3.12e+04
- Ntn5 (netrin 5): Read counts 2.92e+04
- Cpne4 (copine IV): Read counts 2.91e+04
- Cfap298 (cilia and flagella associate protien 298): Read counts 2.88e+04
- Saraf (store-operated calcium entry-associated regulatory factor): Read counts 2.86e+04
- Vmn1r85 (vomeronasal 1 receptor 85): Read counts 2.83e+04
- Arl2 (ADP-ribosylation factor-like 2): Read counts 2.62e+04
- Asic1 (acid-sensing ion channel 1): Read counts 2.44e+04
- Acads (acyl-Coenzyme A dehydrogenase, short chain): Read counts 2.4e+04
- Or9a4 (olfactory receptor family 9 subfamily A member 4): Read counts 2.36e+04
- Mast1 (microtubule associated serine/threonine kinase 1): Read counts 2.07e+04
- Hgf (hepatocyte growth factor): Read counts 1.85e+04
- Ptprb (protein tyrosine phosphatase receptor type B): Read counts 1.69e+04
- Eri1 (exoribonuclease 1): Read counts 1.38e+04
- Klf7 (Kruppel-like transcription factor 7 (ubiquitous)): Read counts 1.24e+04
- Klf5 (Kruppel-like transcription factor 5): Read counts 1.21e+04
- Or7d9 (olfactory receptor family 7 subfamily D member 9): Read counts 1.18e+04
- Cept1 (choline/ethanolaminephosphotransferase 1): Read counts 1.11e+04
- Rapgef3 (Rap guanine nucleotide exchange factor (GEF) 3): Read counts 1.03e+04
- 1700123O20Rik (RIKEN cDNA 1700123O20 gene): Read counts 9.99e+03
- Taf1a (TATA-box binding protein associated factor, RNA polymerase I, A): Read counts 8.83e+03
- Tvp23b (trans-golgi network vesicle protein 23B): Read counts 8.19e+03
- 4731417B20Rik (RIKEN cDNA 4731417B20 gene): Read counts 7.92e+03
- Gm10762: Read counts 7.62e+03
- Nhlh1 (nescient helix loop helix 1): Read counts 7.43e+03
- Prdm4 (PR domain containing 4): Read counts 6.82e+03
- Tmem63b (transmembrane protein 63b): Read counts 6.55e+03
- Myb (Myb proto-oncogene, transcription factor): Read counts 6.26e+03
- Atp5f1c (ATP synthase F1 subunit gamma): Read counts 5.86e+03
- Furin (furin, paired basic amino acid cleaving enzyme): Read counts 5.73e+03
- Zfp568 (zinc finger protein 568): Read counts 5.56e+03
- Trpm2 (transient receptor potential cation channel, subfamily M, member 2): Read counts 5.13e+03
- Atox1 (antioxidant 1 copper chaperone): Read counts 4.68e+03
- Armcx1 (armadillo repeat containing, X-linked 1): Read counts 4.33e+03
- Pitpnm1 (phosphatidylinositol transfer protein, membrane-associated 1): Read counts 4.32e+03
- Dll3 (delta like canonical Notch ligand 3): Read counts 4.18e+03
- Msln (mesothelin): Read counts 4.12e+03
- Hacl2 (2-hydroxyacyl-CoA lyase 2): Read counts 3.87e+03
- Cdc50c (Cdc50 family member C): Read counts 3.64e+03
- Ccrl2 (C-C motif chemokine receptor-like 2): Read counts 3.44e+03
- Gh (growth hormone): Read counts 3.41e+03
- Or8c10 (olfactory receptor family 8 subfamily C member 10): Read counts 3.29e+03
- Atxn7l1 (ataxin 7-like 1): Read counts 3.11e+03
- Gipc2 (GIPC PDZ domain containing family, member 2): Read counts 2.72e+03
- Rffl (ring finger and FYVE like domain containing protein): Read counts 2.63e+03
- Zfand6 (zinc finger, AN1-type domain 6): Read counts 2.51e+03
- Or2d4 (olfactory receptor family 2 subfamily D member 4): Read counts 2.42e+03
- Mkrn3 (makorin, ring finger protein, 3): Read counts 2.37e+03
- Spock3 (sparc/osteonectin, cwcv and kazal-like domains proteoglycan 3): Read counts 2.36e+03
- Psg18 (pregnancy specific beta-1-glycoprotein 18): Read counts 2.18e+03
- Aim2 (absent in melanoma 2): Read counts 2.18e+03
- Bhlha15 (basic helix-loop-helix family, member a15): Read counts 1.92e+03
- Lrrc42 (leucine rich repeat containing 42): Read counts 1.86e+03
- Cep170b (centrosomal protein 170B): Read counts 1.76e+03
- Zfp114 (zinc finger protein 114): Read counts 1.76e+03
- Gm10549 (predicted gene 10549): Read counts 1.73e+03
- Trafd1 (TRAF type zinc finger domain containing 1): Read counts 1.72e+03
- Ttc1 (tetratricopeptide repeat domain 1): Read counts 1.7e+03
- Stpg3 (sperm tail PG rich repeat containing 3): Read counts 1.64e+03
- Ep400 (E1A binding protein p400): Read counts 1.64e+03
- Cops8 (COP9 signalosome subunit 8): Read counts 1.52e+03
- Gpr85 (G protein-coupled receptor 85): Read counts 1.49e+03
- Klc4 (kinesin light chain 4): Read counts 1.42e+03
- Ccnjl (cyclin J-like): Read counts 1.38e+03
- Zfp764 (zinc finger protein 764): Read counts 1.31e+03
- Gal3st3 (galactose-3-O-sulfotransferase 3): Read counts 1.21e+03
- Gabarapl1 (GABA type A receptor associated protein like 1): Read counts 1.15e+03
- Apoa1 (apolipoprotein A-I): Read counts 1.13e+03
- Il7r (interleukin 7 receptor): Read counts 1.12e+03
- Vmn2r76 (vomeronasal 2, receptor 76): Read counts 1.11e+03
- Cd19 (CD19 antigen): Read counts 1.07e+03
- Ralgapa1 (Ral GTPase activating protein, alpha subunit 1): Read counts 1.05e+03
- Prune1 (prune exopolyphosphatase): Read counts 1.04e+03
- Vsig4 (V-set and immunoglobulin domain containing 4): Read counts 1.02e+03

Screen: Activation of the gene induces reprogramming in a differentiated cell in EpiSC (primed epiblast)
authors used an Oct4-GFP reporter and maintained Oct4 expression to determine reprogramming state
Cells: EpiSC (primed epiblast) (Mouse cell)
Setup: Timecourse, 16 Days
Phenotype: protein/peptide accumulation
